Organism: Homo sapiens
Source: Harmonizome dataset Carcinogenome Chemical Perturbation Carcinogenicity Signatures
Set type: small molecule perturbation
Association: gene-small molecule perturbation associations by differential expression of gene following small molecule perturbation
Measurement: gene expression by L1000 assay

Increased expression (1000):
PNKP HSPA1A CCDC92 CASP2 TREM1 CHAC1 DFFA CIAO3 SOX2 EED NR1H2 IL1B CEBPD WASHC5 BUB1B NFKBIE LAGE3 SYK CAB39L COL11A1 BTK UBE2L6 UBQLN2 MMP2 RGCC
EDN1 ZFP36 PRKX VAV3 GPATCH2L RAI14 HSPA1B IFNAR1 DNMT3A SOCS2 AIPL1 H2BC21 ATP11B PLA2G4A OR10H3 FAIM PTGS2 TRHR TGFB3 ZNF219 ZNF286A DYRK3 MC5R SPIN2A EGF
PMFBP1 B3GALT4 NOTCH1 TENT4A PTPN1 STX4 MC4R NIT1 MSI1 EPN3 ANO2 IDE DNAJB5 CALCOCO1 SYP KRT32 CAMSAP2 IPO13 RGS2 MDM4 HSPB1 ACKR3 CHRM2 PLP2 GDI1
CPSF4 FUT1 PTPRZ1 MOCS1 NCAPD2 STON1 CARD14 FOXF2 AICDA RNF39 STARD5 ARID5B TNFSF12 P2RY4 GFOD1 ARL4C PTPRK FBXL12 ALAS1 TCF7L1 AKT1 PRAMEF13 PRDM14 TMEM40 ANGPTL2
CETN1 TET3 CASP10 TESK1 ZKSCAN3 KLK1 COL4A1 NTNG2 KCNA1 ACVRL1 DAGLA OR2C1 PELI1 KIF26B GPR21 PDE6H TRIM13 CCL2 INHBC USP29 DNAAF3 CRELD2 BEST2 HECTD3 GPR87
PCDHB1 PROP1 KCNB1 WRNIP1 KRTAP2-3 TRAPPC6A GCNT4 PSG6 FOLR3 XRCC2 SLC22A13 HOXC13 PTPN4 FCRLB TULP2 DNAI4 LOC102725023 DIPK1A KIRREL1 OPRK1 SYNDIG1 SEMA3C GPC1 SH2D3C ADAP2
TES RBM15B H2AC7 OR12D3 HUNK RTL8A ZNF221 DCC CPNE3 ZNF154 VAMP1 MYL9 COL8A2 CA5B PRAF2 ARHGAP25 KCND1 OR5I1 KLHL35 EFR3B BID IL37 ACOT13 CD83 KIR3DL1
KCNE2 FZD1 PRRG3 ASCL3 SP4 RIMS3 BLNK GSTZ1 MOGAT3 GPR63 GHRH MMP27 SIGLEC6 RAG1 TRPM6 PDHA2 MTA2 ELAVL4 BNC1 FCHO1 COL5A2 RFX3 RPS6KA5 GRIN2B SPINT4
NCF2 NR5A1 PACS1 MAPKAPK5 SPAM1 PEDS1 TACR2 A4GNT FEZF2 KREMEN2 APBB3 SLC6A16 PCDHA2 FSHR HTR3B HTRA2 MKRN3 RUBCN TAB1 ZNF79 PODNL1 CALM3 TAS2R16 SIK2 GPRC5D
GJB4 SLC7A10 TAS2R4 S1PR5 IL36RN RGS19 G6PC2 NRXN3 TBX6 BLK CHRM5 HMOX1 LIMS2 PDE6D WLS SNX13 ZBTB22 PARD6A BRINP1 CPLX3 PI4K2A ADGRE3 ULBP1 GFOD2 PPEF1
LZTR1 WNT10B LRRTM2 ZNF623 SSTR2 JHY MARK1 SSTR3 DEDD CYP26A1 FBLN2 ZNF124 ZNF500 AMOT OR1G1 PTGER3 NCS1 KRT24 DLX5 HMHB1 ZDHHC13 DNAAF5 VENTX STK10 VTCN1
PRKN AVPR2 WDTC1 CCDC177 CLCN6 GREM1 SEC14L5 APOL5 CRX COLEC10 ADAM21 CDKL1 CTSD MTMR10 GNL1 CACNG2 CENPO SNX27 LDAF1 TAPT1 GRPR TAGLN3 KLF8 GRM6 CLXN
MSX2 N4BP3 DNAH2 MMP11 CNGA1 CHRNA10 ARMCX4 PPFIA3 SLC27A3 AGGF1 OR1D2 SLC27A6 CAMK1D JCAD PALM KRT35 NPAP1 STAG3 CDIP1 CLCNKA CDKL3 GJD3 AP3S1 PLPP6 KRT34
VPS72 C5AR2 UMOD PLAAT2 MAP4K2 FSCN3 KHDRBS2 PCDHA6 LOC100652777 CCDC33 SLC6A5 FRMPD1 HOXC11 PLA2G2F NSDHL CTNND1 IL1RAPL2 GPR75 IL36R KIR3DL3 TMEM143 PRR3 CD200R1 MIMS2 ARPIN-AP3S2
OR2B2 PAX4 GAS6 PEX5L TBXA2R MCOLN1 MS4A2 HACD3 NHLRC2 DAPP1 PIGR IRF2BP1 S100G EXOC6B PIK3CA SNAPC4 BARX1 YPEL1 ALOXE3 SHARPIN NHLRC1 KCNJ5 PDGFRB RGS6 EDN2
SYN2 EPN2 GK2 PSG5 ZNF235 MSR1 PRKACG RUFY1 TRPV5 RCVRN LRRK1 LGI1 SLC6A3 GNAT2 CA7 PRAMEF10 PTPRF PTP4A3 GRAPL TMEM8B PTK2 KCNB2 MSL3 IL5 TCP10L
GALNT8 PSG7 NMBR RARG IFNA10 AGPAT4 TEX15 DNAH6 NLGN4Y GADD45A IL22 ZNF589 IFT22 TBC1D17 ATP8B3 ZFR2 KATNIP PACSIN1 SIRT4 MTMR1 NIPSNAP3B ARHGEF17 PPARD UBQLN3 BAD
LRRC15 RASSF9 SBDS TBX5 NHLH1 EMX1 TFAP4 MMP10 PIK3IP1 KCNJ14 PRKCE AIFM2 DIPK2B TSC22D3 HTR6 KIR2DS2 PSG2 LHX3 PACC1 TAS2R7 ETS1 RGL4 RIPPLY2-CYB5R4 GPX5 AANAT
HRH2 SCN10A NFATC4 SYN1 GRIK4 CBX7 IFNA21 ABCA1 CAPN9 ARR3 CAPN11 ARHGEF40 IGFBP3 CNPY4 ADAM9 DKK3 OR3A3 CACNA1C OR2B6 MEST EML1 DOCK5 CNTN5 CALCR CCDC9
YIF1B UCP1 SLC2A4 IFT38 KIAA1614 NXPH4 IL3 DUSP11 SH3BP5 ATG10 ZFYVE26 RGPD1 CELSR2 IGFALS KLK10 ANKRD37 PIK3R5 RGL2 PDZD7 FGFR2 POU6F2 AFF2 CRYGA TUT7 RASAL1
MYO15A P2RX3 DYNLT1 KDM6A PORCN USH2A ZNF250 ADRM1 KIR2DL5A H2BC14 EPS15L1 NOS1AP GNGT2 EFNB3 HS3ST2 INSRR SEMA4A OR1E1 DCAF16 PTGDR2 CABYR TP63 OR2H1 TREML2 GPR12
KIF13A FOXJ2 CABP5 MYO1D CCNB1 GJA8 ARRB2 RAG2 MAGI1 TMPRSS5 OR11A1 ZNF345 IPO9 MOB3B PRDM9 GNG13 ETV3 SCGB1D2 PAPSS1 KIAA0408 PSG9 SCGB2A1 BTNL2 SLC16A2 DIP2C
DDX27 IRX4 NRXN1 GPR15 ARAP1 MOSPD3 IVNS1ABP TNFSF18 FKBP6 RAB36 CYSLTR2 NKAIN1 SMIM40 ZIM2 RNF5 ADRA2B NINJ1 CSF2RB OXCT1 RBM41 NPVF PRR15L CALML3 NT5DC3 FAM76A
GRIA1 GABRD HRK KCNJ1 CLIC5 ZFHX4 ZNF74 GNRHR REC8 FBXL18 PSG3 CMA1 MYO16 IFNA7 NEUROG1 SPTBN5 SLC15A3 KCNA10 USP7 SCN4A ARNT2 UEVLD BRSK2 KRTAP1-1 JUN
SPRYD7 NPRL2 KLK15 ASPN THBS3 NAXE HCAR3 TAF1 NPHP1 HHLA1 CEP41 EMC10 RNF208 NALF2 XPNPEP3 GPLD1 KITLG ZNF132 KRT83 GRIK1 SOX5 CA4 CHP2 CDX2 LMOD1
SPATA6L CCDC30 PYHIN1 VAMP7 POF1B KRTAP5-3 CKMT1A APOBR NAB2 GPR161 SPARCL1 HECW1 MECP2 H2BC17 LEFTY1 VPS35L SCN11A OTOR KIR2DS4 ARHGEF15 IFT54 LINC02854 FGF5 MOK ZNG1A
ERCC4 DSE PMCH FRMPD4 GALNT6 TRIM62 TRIM11 THBS2 PCDHA9 ERBB4 RPS6KA2 IMPG2 H2AP CAV1 TRIB3 IER5 TMLHE SPHK2 DLEC1 HSD17B6 RRH MTNR1A BMP10 HCN4 RB1
ZPBP CYSLTR1 IRF6 MASP1 RND2 CA6 SLC52A1 TCP11 IQCC SORCS3 ACRV1 RPGRIP1 SRR GPR50 DNAAF8 NEUROG3 SGSM2 SLC39A2 ZBTB16 RING1 TAS2R1 USP27X WDR76 ZNF141 ADAMTS6
ZNF287 THOC6 EXD3 AQP7 DNAJC28 CRTAC1 HABP2 GALR3 TERT CAV2 CLEC5A MED25 FOXN1 SDC3 ZNF514 PPP1R13B SLC30A3 GNG3 RNLS MCHR1 MOCS3 SHCBP1L MYO3A GRM7 PRH1-TAS2R14
UTS2 ITSN1 RFPL3 TM6SF1 GFM1 HTRA1 PRDM11 RABL3 DRP2 TNFAIP8L2-SCNM1 PREX2 GRB7 IFNA16 MSTO1 TCEANC2 NEU3 SLC6A9 MSH4 TRABD MZB1 NTRK1 KCNK2 FLT1 BRF1 CLDN14
GRIK3 COL10A1 CBLIF CRYBA4 ZNF362 ZBTB3 TEF AEBP1 KRTAP5-2 GPC5 ZNF688 TERF2 B4GALT2 MECOM ADGRG1 ASMT PIGU PRX MUC4 TMEM204 BCL2L14 XRCC3 PLEKHJ1 OCM2 NPY4R2
FMO1 G0S2 SUPV3L1 MAPK7 EYA2 RNASEL KRT37 LOC124906280 CCDC57 KCNMB1 EHD2 SIRPA DENND3 HES2 MAB21L2 KERA MGAM2 DNAI1 LUZP4 JAG2 NTN1 FETUB TRPM4 ZNF440 CSNK2B
CD40 FKBP4 IFNW1 TIMP3 SIGLEC8 BSN CYLC2 ADCY2 HSF2BP GPALPP1 CELSR1 IFNA1 CD72 KRTAP9-9 CCIN GDAP1L1 CDADC1 OVOL2 MMAB DLX6 MAGIX RGS20 TP53I11 MAPRE2 ITGA2
TNFSF8 CATSPERH TSHZ2 GNB3 KIF21B RUBCNL PSG4 NHERF2 CMKLR2 ZNF324 NEUROD2 TP73 HLX KCNMB3 EMSY KDM6B PEA15 IL5RA DSCAM OR1A1 NTSR2 ORAI2 LALBA LSAMP RNF17
VSIG4 NSUN7 QPCTL COLQ ZBP1 TRIM46 KLF3 RARRES2 ELL3 CEBPE OR1A2 IFNA5 HIF3A EPAS1 SPACA9 LHFPL6 SLC4A5 GABRA4 CEP72 KRT75 KIF5A ATP1A3 ISYNA1 DOC2A TUBAL3
OPN1SW PCDHGA1 TRPV6 LPAR3 ST20-MTHFS ZSCAN9 CYP4B1 LINC02210-CRHR1 ACTR8 OSTF1 FANCI TNS4 ZNF471 SRCAP MC2R EPHA3 MMP13 CDKL5 PTTG2 UBXN1 NCR3 VNN2 PAF1 PDE6B PRKG1
GPR173 LOC124905743 POLR3C GNAT1 PAPOLG CIC PCDH11X PRDM5 ZNF343 DCAF4 GDAP2 CCDC87 ABCA12 POLD3 NEUROD4 MBD1 GABBR2 ARHGAP8 CACNG3 ARL3 WNT7A HRH4 H2BC5 GSG1 CEMP1
NDUFB8 SMARCC1 CHRNB4 TARS2 B3GALT5 SEMA3F ADAM18 CHD6 CEACAM7 ADGRD2 TSNAXIP1 KCTD17 NOTCH3 THSD1 ESR2 NXPH3 GRIP2 BRS3 MARK4 PRDM1 OR2W1 RIPOR1 OTUB2 KCNC4 ARHGAP35
MRNIP S100A14 PID1 UCMA COPS7B GJA9 FBN2 ERC2 FUT3 ALLC VPS16 ANXA9 SCARF1 SLC20A2 JADE3 BCL2L2 SP140 DRD5 OR2J2 THTPA CSF1 HERC6 VASH1 BAHD1 SLC19A3
SMPD2 TBR1 SCIN TSBP1 CRISP1 SMCP ATP10B GRK1 ARSA GRM5 MS4A5 SPMAP2 DCHS1 ELL CCDC144A SERPINB7 CABP2 GABRQ CDK9 PSORS1C1 TAAR2 SLC5A2 KCNC1 PRELP SPAG8

Decreased expression (668):
PECR, GOLT1B, CD320, DNM1L, GDF15, ITFG1, ABCF3, TIMM9, C5, PSMB8, FABP5, PLK1, STUB1, TRAPPC3, CIRBP, TCTN1, PUF60, PCBD1, SLC35F2, ETFB, STAMBP, CDC20, CDC25B, PGM1, SDHB,
PROS1, STMN1, ADI1, DHRS7, NNT, LBR, STK25, TCERG1, DCTD, INTS13, BST2, GRN, ACAA1, PPP2R3C, MYC, BLVRA, ETNK1, MYDGF, YARS2, PSMD3, NFIL3, DCK, PLOD3, MED21, BDH1,
PSME1, PEBP1, MVP, HDAC2, ERP29, ANXA7, MRPL12, SUV39H1, B4GAT1, TWF2, CDK4, BLMH, CLTC, BCL7B, ADO, GLOD4, MLEC, RPIA, VAT1, SLC35B1, PARP1, CCNA2, SEC61A1, PCCB, CORO1C,
GAA, KIF14, CPVL, MFSD1, RNASE7, ARFIP2, CAPRIN2, CMTM6, TSPAN4, AFG3L2, VLDLR, SKIC2, TMEM11, MRPS16, MUL1, BNIP3, PTPRM, AKR7A2, TMEM267, TXLNA, SNX6, LRPAP1, DDX10, ARCN1, ASAH1,
RPL36AL, PLOD1, TBC1D4, SLC25A46, NPR2, MRPS30, CST3, CD58, MEAF6, ADAMTS1, TATDN2, GSTA4, ZNF556, ARGLU1, PUS1, CDKN2A, PPM1H, TM7SF3, UBP1, CD151, ACOT9, PYROXD1, RPP38, ABCE1, YRDC,
RPH3AL, VSIG2, TBX2, DDB2, LPGAT1, ARPC1B, RXYLT1, IMPA1, GAMT, METTL9, JPT1, TSPAN6, TLCD3A, CEBPA, SACS, SEC13, HAPSTR1, RTCB, PSMG1, GALE, PPIC, CHSY1, SLC37A4, CHIC2, SINHCAF,
NPLOC4, RESF1, KIF2C, SLC27A2, UGT2B28, CENPN, SLC25A37, CASC3, JADE1, SLC5A6, MARCHF7, PFKP, CCNL2, TMEM185B, NPTN, TMED3, PPP1CA, PPP1R8, WDR43, KCNE4, TM4SF1, ASF1B, RETREG3, IGFBP1, ATP1A4,
GPN3, ALG9, DCPS, TEAD4, ASCC3, RFWD3, POLR2I, CTSC, MGST2, STX1A, DDOST, SERPINB1, GLB1, LASP1, NFE2, FIS1, TBC1D3G, LARP4, TMX1, TM9SF2, RNMT, GRSF1, TSPAN3, USP1, SLC16A3,
MRPS35, CGRRF1, TTC19, KRT7, RECQL, LTBR, CMC2, ECHS1, NDC1, TMED10, FGL1, MRPL17, SCAND1, MKRN2, ENTPD6, SLC67A1, OTUD3, ZNF586, CNIH1, RSAD1, PDZK1, PHLDA2, TENM1, RPP25, MINDY1,
CRY1, TMCO1, HKDC1, ANAPC5, ATP1B1, MBIP, ZW10, CAVIN2, B2M, AMDHD2, SLIRP, MED24, CDC42, FOSL1, FKBP10, TGFBR3, PIGK, ANXA5, RPL26L1, MTHFD2, ARL8B, PAFAH1B3, CCL19, ZZZ3, FAM216A,
RFC2, OXSM, SNUPN, NIPSNAP1, CSTF1, NFKBIA, XYLT2, RBKS, ACOX2, TCIM, NISCH, HMGCS1, PCTP, TIA1, GTPBP8, DNAJC1, PROM1, TTC28, P4HB, UROS, RAB5A, BPNT2, CNDP2, ALX1, GPT,
UBB, KDELR3, EMC7, CDH2, SERPINE2, CD164, VTA1, YTHDF2, CHEK1, DHRS11, INPP5A, PISD, APOH, LRRC59, SRPRB, COL9A3, UTP6, ANKRD17, NPY1R, RER1, ELOVL1, LOC124907090, EML4, ACY1, RPS6KC1,
COG7, SMARCD2, HDAC1, GADD45GIP1, LDLRAP1, PTPN12, CAPNS1, IBTK, RAB4A, P3H4, UTP11, COMMD3-BMI1, PSMD10, SERPINI1, POP5, MAPK13, HSD17B10, PTER, CFAP20, COPS7A, GTF2E2, UBIAD1, IST1, ARL6IP5, VAPA,
IFRD2, CACNA2D3, RCN1, SERPINE1, WDR1, LARS2, TRAF1, IPO5, NAV3, PHB1, CHPT1, PGGHG, SIAH2, SELENOT, TIMM13, NSF, CCT4, CCT7, EMC3, WDR6, ETV4, TSPYL1, TOP2B, JMJD6, TSFM,
CTSA, RPAP3, BAG2, TFPI, CHI3L2, PYGL, COQ3, UBE2E1, PLIN3, TMEM33, NR3C1, APOA1, MRPL23, PDIA5, RETSAT, TFB2M, KLRC1, RHOF, PSMA3, FAAP100, TSKU, IL6ST, S100PBP, ITK, SERPINA3,
METTL1, TM2D1, AURKA, NPY, SERPINB6, HOMER1, LSM3, TEFM, QDPR, HPRT1, COPZ1, LDHD, SEMA4D, PRSS2, HEXIM1, FAM120C, CNPY2, HEATR3, POLR3K, IL32, PGAM4, FZD7, SPTLC1, EAPP, RBM14-RBM4,
TIPIN, IARS2, UBXN8, FAR2, ZNF518A, SCARB1, POLE2, TARBP1, GSTM2, PRKCD, UXS1, TMEM135, UBA3, FNBP4, TUBB6, ZBTB24, PPM1D, MAP3K4, MNAT1, PRCP, MPHOSPH9, MPZL1, EEIG1, HMBS, C2CD5,
TTC27, GCA, SUMF2, BABAM2, BLCAP, AGMAT, ABCC2, PHYH, PRMT1, TBC1D8, LYRM4, SSR1, SULT1A2, PALS2, CLASRP, MSL1, ATP6V1B2, CTSH, AZIN2, NUDT6, AGA, ELAVL1, SMIM10L1, APOBEC3C, ZDHHC14,
PEX10, CAPN7, NCOA4, ARF4, FLNB, EIF3B, ABCB6, YARS1, MAP2K3, NUS1, ANAPC10, PLA2G2A, ZNF7, PIPOX, TIMM23, CNOT9, SOCS3, RPS27, NTAQ1, UBE3C, NMD3, SF3A1, ZNF761, POLR3D, GOLGA8A,
PPP1CC, INPP1, LOC112694756, LYRM1, NPAS2, UGDH, MBNL3, RPS15A, CYBA, SEC23A, PRPF38B, NDUFA9, AATF, CLPX, PIGT, GPRC5C, ZNF428, VKORC1, SF3B3, SOAT1, C1GALT1C1, AIMP1, CD3D, CXCL13, ST3GAL4,
RPLP1, BIRC2, ASB9, CENPA, CHEK2, TMEM115, CDCA3, EMC6, TESC, HNRNPM, CEP76, COIL, MS4A6A, SERPIND1, P3H1, GNPDA1, ANKZF1, HLF, GFUS, ZNHIT3, KDELR2, SELL, ZAP70, CCR7, RBM38,
BHLHE41, MICAL1, PDSS2, TMEM147, PEX13, LAMP2, SHCBP1, SLC39A7, PACSIN2, SNX17, ATP5MC1, LRRC20, ABTB2, TRAK2, ARHGEF3, WDR83OS, MYL6B, TMED2, APOC3, LYPLA1, NCK2, LAIR2, INTS3, ASPSCR1, ECI2,
TMEM39A, AHSG, PITPNM1, DHCR24, CGREF1, DPP3, MRPS7, LIPT1, THADA, SLC4A1, ATP13A1, IMPA2, SLC1A1, REEP4, KRT10, TNFRSF10B, EMC8, PRKAG1, RPS6KA3, LACTB2, NLE1, APLP2, HACD1, GGNBP2, NBAS,
ALAS2, ACOD1, LONP2, NUP210, RRAGA, USP22, RPS15, CHMP6, RWDD3, OGFOD3, UBE3B, PTGES3, BTN3A2, ALDH18A1, TMED1, SIRAL2, SEC24A, MAPK1IP1L, COX11, MAK16, SEC61G, XPO1, NPC2, RPL39, KBTBD11,
TIMP4, COMMD3, GRAMD1B, SATB1, S100A4, LTF, HERC5, SLC38A6, COPB1, ZPR1, PRNP, AAR2, COMMD1, UTP18, PTX3, YIF1A, BZW1, GCNT3, STAC, SUB1, TMEM87A, DNAJC7, BRIX1, SNAPC1, TMEM248,
AKR1B10, SMG8, PELO, CDCA8, SPCS1, USP14, TGFBR2, PYGB, ARFGAP3, SETD5, OLA1, BRMS1L, ASAP1, UBE2S, UBE2C, ARHGAP10, ICAM1, MCM5, GLIPR1, GATB, TTC4, PRKCZ, SCML2, SHOC2, NTHL1,
DPP4, ZNF443, HNRNPR, USP48, CCDC91, SNRPF, SEH1L, KCNN2, FAM174C, YAF2, TOR1AIP1, MPPE1, TPM1, BAHCC1, FBXO7, AOX1, TUSC3, CSTF3

Gene set: CRCGN011_HEPG2_24H:G13
withaferin-a 20.0 um perturbation at 24 h in HEPG2 (Carcinogenome)
